AA-66-YY32_1uM
Homo sapiens, Harmonizome dataset NIBR DRUG-seq U2OS MoA Box Gene Expression Profiles

Dose=1uM, Serazapine, 5-HT2A Antagonists targeting HTR2A (Novartis, 60677)

Link: https://pubchem.ncbi.nlm.nih.gov/compound/60677
Set type: drug perturbation
Association: gene-drug perturbation associations by differential expression of gene following drug perturbation
Measurement: gene expression by RNA-seq

Increased expression (6):
- RHOG (ras homolog family member G)
- PPDPF (pancreatic progenitor cell differentiation and proliferation factor)
- RPL31 (ribosomal protein L31)
- MORF4L2 (mortality factor 4 like 2)
- TUBB (tubulin beta class I)
- TRMT112 (tRNA methyltransferase activator subunit 11-2)
